Organism: Homo sapiens
Source: Harmonizome dataset LINCS L1000 CMAP CRISPR Knockout Consensus Signatures
Set type: gene perturbation
Association: gene-gene associations by differential expression of gene A following perturbation of gene B
Measurement: gene expression by L1000 assay

Increased expression (250):
ALDH7A1, CCL4, PAK1, IFI27, SIRT3, GZMA, ATP6V1D, MBOAT7, CXCL10, SORD, EIF1AY, GAPDH, CXCL11, HAL, CDH1, CD40, CYP4B1, PRAME, AADAC, TCTA, NKG7, MARCHF8, PLA1A, CLNS1A, FAM111A,
GAB2, CAV1, ARNT2, CHAC1, CD99, ACP3, NARS2, GOLM1, ADIRF, TGM2, CHKB, ARL4A, CCL5, ARG2, HTATIP2, GMPR, RBM47, TARS1, CSRP2, ADAR, BTG3, TKTL1, MICAL2, GZMH, PACSIN2,
ADGRG2, FIS1, PAEP, CHN1, RAB13, DNAJA3, WT1, ASNS, ALDH5A1, CD81, ANO1, SGPL1, CAV2, SLC16A1, AQP9, IGFBP2, SERPINB9, KRT18, BANK1, ACOT7, BST2, GLO1, RAPGEF2, PTGER3, ENTPD1,
RAB5B, CALCA, HSPA4, CXCL13, AFF1, HSD17B4, ANXA3, PUF60, IRS2, FKBP4, RAB38, LBH, SLC16A5, CCNA1, NTS, GIMAP4, UBB, SELE, FOXO1, KDM6A, CHIC2, PLAGL2, GPRC5B, ARG1, CLDND1,
SRD5A1, XK, PRF1, SOX17, EIF2AK2, GBA1LP, LYPD1, KRT14, CREG1, KLK2, HSPH1, STXBP6, OPN3, SHC1, RESF1, CTH, AAMDC, GREB1, BCHE, MICAL3, SULT1C2, UBR4, HSPA6, MXI1, PARP4,
ALDH1A2, KIAA0232, KLK8, COL5A2, DROSHA, FGFR2, SCGB1A1, TRIM58, CD8A, SLC7A8, RELB, RALB, GBP1, THAP12, INHBB, GSTA1, USP18, PCK1, EGFL6, MSX1, SNX13, WDR26, EPPK1, CYP2C8, RALBP1,
TMEM135, EIF5B, JCHAIN, BRD4, GPR161, RUNX3, ECHDC3, LEF1, MAGEA4, XCL1, SHTN1, BRD8, BIRC3, KLRF1, CWH43, TM7SF2, CD55, KIFAP3, TFAP2C, FZD5, SLC30A1, TDP2, IFT25, WARS1, RCOR1,
KRT1, TMEM131, DSC1, ARIH1, SSX1, RSF1, GOLGB1, NETO2, DMTF1, SCNN1A, NIT1, CDH5, CPT1A, WWC3, GZMB, UBAP2, KLRK1, TARP, TRAF3, DNAJA1, TMEM106B, ABCC4, IL1R2, KLHDC10, MAPK1,
CRIP1, IQGAP1, CPM, CDIPT, RNF10, PPM1A, TAP1, CFD, SFTPB, SIDT2, MLPH, CRCT1, NUDT4, TPST2, KLK3, CTBP2, DSG1, NFE2L3, ATP2B4, WIPI2, ELOVL5, RAPGEF4, PAPOLA, MOSPD1, FKBP11,
MIOS, LIMS1, TPD52, PFKM, ORC1, ALG8, SMCO4, CXCR2, ITPK1, ANKS1B, PPP3CA, USP7, ITGA3, KDR, NMU, TM9SF3, RREB1, NPC1, HMG20B, PHF20, SDF2L1, HOXD3, METRN, IFIH1, SLAMF7

Decreased expression (250):
MAP7, SSBP2, CXCL14, DLK1, COPS7A, FST, PEG3, LYZ, HTRA1, AKR1C2, CXCL12, S100A8, PROM1, SDC2, S100A9, THBS1, COL6A3, ANGPT1, LTF, F3, CYBA, LCN2, AKR1C1, AK1, RHOBTB3,
THBS4, FCGBP, LCP1, KRT19, BTF3P11, RFTN1, IKBKE, ZIC1, GAP43, C3, TM4SF1, DYNLL1, PKM, CHGB, AKR1C3, SERPINA3, IFRD2, GAS1, MGLL, TIMM22, NRCAM, AOC1, LOX, RTN2, TNC,
CILP, AHR, INSM1, NREP, ALOX5AP, THBS2, LAMP5, GMDS, KRT23, NDRG2, CEL, SRPX, S100P, SPRED2, SLC38A1, FABP7, HPGDS, TIMP4, VCAN, MGP, PCNA, SLN, CNR1, SLC4A4, GPX2,
SGCE, PITX3, DOK5, RELN, DAB2, SPRY2, PNMA2, PPP1R3C, DDX11, MMP7, CRYAB, DCN, PLPPR4, TOX3, RNASET2, PCSK1N, CREB3L1, SERPINF1, PDLIM3, PDGFRA, NEAT1, ARHGDIB, ARMCX1, GABRP, TFPI,
CAMP, TPM4, TCN1, SPINK2, TNFSF13, BRCA1, IL6ST, SV2A, LIMCH1, MARCKS, TPBG, TMEM47, BAX, SEL1L3, SLC5A6, KAZN, HCLS1, POLR2D, SLC2A10, LYN, SCD5, RBPMS, PAX6, H1-10, PRKAR2B,
KYNU, COLEC11, CEMIP, ENC1, PMP22, GFAP, SCRG1, PRUNE2, KLHDC8A, KCTD12, MAN1C1, IDH2, SAMSN1, PCSK1, GNAQ, RUNX1, OXA1L, DPYSL2, BHLHE41, GUCY2C, ABCC3, STAC, ITM2A, NR2F1, CTSD,
PLOD2, EDEM3, STMN2, CALB2, ITGB2, TFCP2L1, SNCA, AFP, PLEKHJ1, MBD2, VAMP2, CDKN2C, RAB14, ACAT2, MIR124-1HG, PERP, LSP1, ABHD2, C1RL, SUMO3, EPAS1, DACT1, SLC15A2, CD164, MAB21L1,
PLLP, MAB21L2, EHF, LEPR, AP1S1, FOXC1, ARID4A, HNMT, C7, ZNF423, RCAN1, CD59, MEN1, NELL1, RECK, TMEM176A, AK4, MMP3, CALR, PKIA, HSD17B2, VNN1, CTSZ, AOX1, ETFB,
LRRN3, CDK9, HBD, BAALC, ICAM2, ANK2, CORO1A, PLCB1, MANSC1, CPVL, FAM107A, RRAGD, PADI2, ATP1B2, NNMT, MAP3K5, POSTN, ZNF91, DPYD, PSD3, S100B, SYNJ2, SOX9, FKBP10, CD36,
PPP1R14B, PLSCR4, COL3A1, PAMR1, MPC1, QPRT, PDE8B, STS, LGALS9, IFFO1, TNFAIP6, CD4, GNAI1, NPR3, FABP5, TMEM45A, ENPP1, NFASC, IGFBP5, CLDN10, PPP1CA, PLK1, RRS1, HS2ST1, HAMP

Gene set: LY75-CD302
LY75-CD302 readthrough (NCBI Entrez Gene Database, 100526664)
Link: https://ncbi.nlm.nih.gov/gene/100526664
